# PRR3

Organism: Homo sapiens
Source: Harmonizome dataset CM4AI KOLF21J CRISPRi Gene Perturbation Atlas
Set type: gene perturbation
Association: gene-gene perturbation associations by differential expression of gene A following perturbation of gene B
Measurement: gene expression by RNA-seq

proline rich 3.  (NCBI Entrez Gene Database, 80742)

Increased expression (281):
PCDHA5, TXNDC8, AKR1C2, ZEB2, ADRB2, GFRA3, PCDHB6, PCDHB8, TNNI1, MBLAC1, OR2B6, OSGIN1, MRPL53, IGFL3, SCN2B, CTRL, PCDHA2, RLBP1, ATP13A5, HHEX, FPR1, RAET1E, PIGZ, SIX2, CD5,
LRRD1, HTR6, GIP, DRICH1, SLC25A41, KIAA2012, KCNE4, DLX4, PRSS36, MAGED4, SARS2, NUDT18, NPIPA2, SLC44A4, ACOT12, BMP3, SPX, PARP10, RGPD3, PROC, LMO1, AIFM3, OLIG1, FLI1, ALPK2,
DEFB106B, THRSP, GADL1, BAAT, BHLHE40, PTGER3, GMFG, THEMIS, PTPRC, SPATA31H1, MSANTD5, CLXN, ANKRD40CL, TBXT, FYB1, MCHR1, PNLIPRP2, MGAM, ELOVL3, SPRR2F, MUSTN1, MIOX, CALHM5, KASH5, VXN,
CIMIP4, TEX53, TBC1D3I, LITAFD, ZNF593OS, INSYN1, CTXND1, LHFPL7, TEX13D, TMEM225B, TENT5D, TEX13C, RASD1, GCSAM, OVOL3, HAP1, GGACT, OR2AT4, TMEM236, C10orf67, NR1I3, SLC22A25, EDAR, IRF7, STAR,
SLC25A14, S100G, S100B, RBM44, TBX10, HTR3E, GATA2, PARVG, MS4A5, BEST2, PMP22, LRRC71, PABPC1L2A, ABHD15, C9, ADPRM, PCDHB10, KRTAP5-2, GOLGA6A, CARD6, TRIM29, ACSM1, OXSM, HSPB9, TMEM253,
NOX1, CXCR4, ZMYND10, ADIRF, MAEL, F11, ANKRD2, ANKRD7, MEIS1, TSKS, CACNA2D4, CD80, POU4F1, RERGL, MLC1, ZMYND12, CMTM5, KRTAP5-11, DNAJB13, TCEA3, RAD21L1, ZNF703, LCT, ZDHHC11B, PRTN3,
AMIGO1, DAPL1, NCR1, S100A14, CTF1, DCAF12L2, COL28A1, MSMP, NMBR, DUSP26, LGALS14, GSC2, BTNL2, EFCAB9, SAMD7, LPO, OR14A2, CFAP47, TNMD, DNAH1, PPP1R27, KCNK15, PF4V1, NPIPB15, ASTL,
ICAM4, CCDC87, RNASEL, LRRN4, WFDC13, KRTAP13-4, EYA4, PCDHGB2, HLA-DQA1, CHRDL2, GRAP2, WFDC8, ABRA, SLC17A8, FAM151A, C2CD4A, OTOGL, LMOD3, CLCF1, SLC36A2, XCR1, BPIFC, TEKT5, OCM, RRH,
RASGRP4, MANBAL, EIF3CL, EOGT, SH3RF3, OXLD1, TBK1, EHD4, ARL8A, OTUD1, CFAP58, IQCB1, ELP4, SCUBE2, TIFA, MAPK7, AP3S1, PPP1R35, HMSD, C12orf42, KIAA0825, CDKL4, SDAD1, SRSF7, C22orf23,
FCGBP, NCF2, LIN37, TMT1B, SYT4, ZNF222, ZFAND2B, SEPTIN6, RAB34, ATP6V0D1, SPTY2D1, HSPA12A, ATP6V0A2, ZFYVE27, SKP2, TSHZ3, CPT1B, LOXL2, WNT2B, TMEM50B, ADGRL3, TOMM5, HIF1AN, NAV2, MED10,
OTUD5, NPTX1, ARHGAP31, HYOU1, APOBEC3B, RPAP2, SFT2D1, KLHDC8B, PWWP2B, SPIDR, SLFN12, ATAD1, ZNF660, SAFB, TRMT1, KIAA1671, EMC9, LCMT1, AIP, CDC7, CEP164, ZNF451, KRABD2, HES6, UBFD1,
RBP2, TSACC, DCAF5, SNAP47, OLFM3, EMX1

Decreased expression (135):
SNURF, HDAC11, ICOSLG, KANK4, SHROOM3, OCA2, C4orf36, SACK1A, ADAP2, PDLIM4, RHPN1, RNF123, ZMAT2, AVIL, CSNK1D, IL11RA, FCGR2A, ZSCAN20, SGMS2, PPP1R3D, MUC20, LAMP3, FABP12, KCNIP2, TNS4,
STAB2, ALDH1A1, CLPSL1, SPDYC, CRYBA4, VSIR, PRRT1, DNAI7, CCDC92, TEKTIP1, FNDC11, OR1F1, CAPN11, PELI3, CLSTN2, LYPD6B, DPY19L2, IQSEC3, ERVH48-1, TTC1, UBE2H, TCF19, SAE1, ZBTB22, PROK2,
BTG1, ANGPT2, TBC1D32, STK32C, TRAK2, TMEM209, ERAL1, FHIT, RPGR, RBFOX3, ZNF557, TM6SF1, CTU1, DCHS1, ZCCHC24, TRIM69, F8, ZNF341, PIGG, PRRT3, CMC2, CDV3, UQCC4, DCAF6, ITGB5,
PTEN, TMLHE, SPMIP4, LPAR6, KIN, MT1F, MEGF10-DT, ACTN4, POLR2M, KBTBD4, TMEM41A, PISD, ZNF850, CNBD2, FANCD2OS, RSPH14, ZNF577, PPP2R5B, PHF14, ARMC3, GRHL1, ATP10A, GPR155, SMIM10L1, KLK10,
RNF125, SSTR2, CHST13, RIN2, MYO1D, GGT1, CROT, NSUN4, ZNF783, BBIP1, MKNK1, CALCOCO2, SNX32, DTYMK, GPATCH2L, YY1AP1, ADCY2, ZNF717, FEZ1, TTC38, CUL7, SLIT2, EEA1, SLC25A28, EFNA1,
GRIK3, PCDHA9, PRPH2, DDX10, ADCY1, WDR18, ZNF699, RBP5, EML1, RGS20
